Gene set: BDKRB2 knockdown 96h PC3
Species: Homo sapiens
Database: Enrichr library L1000 Kinase and GPCR Perturbations
Set type: genes differentially expressed after knockdown, knockout, mutation or overexpression of the named gene
Resource: https://clue.io/

Up-regulated or higher (300):
AANAT ABHD8 ACOT11 ACTG1 ADARB2 AGGF1 AGPAT4 AGRN AIMP1 ANKRD49 ARAP1 ARHGAP19 ARL4D ASMTL-AS1 ASPSCR1 ATRX AVP AVPR1A AVPR2 B4GALT1 BARX1 BAZ2A BMP8A BMX BRSK2
BUB1 C1QB CA7 CACNA1G CAMK1D CAMK1G CBR4 CCDC57 CCT8L2 CD1E CD4 CDK3 CDK5 CDKL5 CDX4 CEBPD CEP250 CHIA CHMP5 CHRNA9 CKS2 COL19A1 CRB1 CRYGA CST8
CYP2A7P1 DAXX DCAF13 DCLK2 DDX43 DENND6B DGCR6L DGKG DGKQ DISC1 DMAC2 DMAC2L DNAH3 DUSP21 EAPP ECE1 EFNA2 EIF2B5 EPX ERC1 ESM1 FAM182B FAM90A1 FBXL18 FBXW10B
FCAR FDFT1 FER1L4 FFAR3 FMR1 FNBP4 FOXD3 FSCN2 FUCA1 G3BP1 GABRQ GATB GDI1 GFAP GFOD3P GFRA3 GIP GLRA2 GNAI2 GNAT2 GOLGA8G GPR173 GPR4 GRIA1 GRIP1
GTF2F1 GTF3C5 GTPBP1 H1-1 H2AC18 H2AP H3C10 H3C8 HAPLN2 HDAC6 HES1 HES2 HIC1 HNRNPK HOXA7 HOXD11 HROB HSPA9 HTR1A HYI IDUA IGFBP5 IGSF9B IL18BP IL23A
IRF2 JPH3 JRK KATNIP KCNJ5 KIF2C KIFC3 KLHL1 KLK14 KPLCE KRTAP1-1 KSR1 KXD1 LAMP2 LCMT2 LEMD3 LHX3 LILRA5 LINC00574 LINC02249 LIPA LOC100130741 LOC730227 LRP2BP LRRC37BP1
LY6G5C MAP1A MAPK11 MAPK4 MAPK8IP2 MAU2 MBL1P MED14 MGAT3 MIR600HG MIR622 MKRN7P MOS MRPL57 MTHFR MTHFSD MTOR MXD1 MYBPC3 MYCBP MYH15 NCAPH2 NCKIPSD NCLN NCR2
NEU2 NEUROG3 NGB NHLH1 NOC4L NOCT NPHP1 NPM1 NPR3 NR5A1 NTN3 OGA OR2C1 OR3A2 OSBP P2RX3 P4HA2 PAPPA2 PAX7 PCDHA10 PCDHB1 PDLIM7 PHLDA2 PIP4K2B PLAAT4
POLR2E POLRMT POMT2 POU2F2 PPIP5K1 PPP1CA PPP1R37 PPP6R2 PRDM11 PRDM12 PRPF4 PRX PSMB1 PSMD12 PSMD5 PTMS PTPRE RAP1GAP RARB RBBP5 RBM12B-AS1 RBM3 RBM7 REPS1 RNF122
RPA1 RPL7A RPS2P45 RRS1 RYK S1PR5 SAFB2 SARDH SCFD1 SCN10A SEC14L3 SEMA7A SERPIND1 SFRP5 SHH SHPK SIGLEC8 SLC35E2B SLC49A3 SLC52A1 SLC6A9 SLC8B1 SLC9A3 SMC1A SNX3
SOX4 SPI1 SPTBN4 SRP19 STRADA STX7 SUGP1 SYF2 SYNE2 SZT2 TAOK2 TARDBP TAS2R3 TCF25 TGM5 THOC1 TLN1 TM7SF3 TMEM143 TMSB10 TNPO2 TOP3B TP53BP1 TRBC2 TRIM31
TRIM33 TRPV5 TSPYL2 UNKL USP22 VAT1 VWA7 WNT1 WWC3 XRCC2 XYLB YEATS2 ZBTB7A ZC3H12A ZC3H7B ZCCHC14 ZFP36 ZFTRAF1 ZNF10 ZNF154 ZNF224 ZNF362 ZNF428 ZNF580 ZP2

Down-regulated or lower (300):
RCHY1, AOC2, MANEA, CAT, WRNIP1, SMURF1, IGHG1, NUDT7, RHPN1-AS1, SLC35F2, PIK3R4, SCMH1, GLYR1, LRRC20, MTMR6, CAPRIN2, ADAM2, CIDEC, OAZ3, DCUN1D2, MCM4, CREB1, KCNC1, ERAP1, AMOT,
VPS54, PKD1L1-AS1, KDM4D, RPLP0, NUP205, FAM86C1P, VEGFD, N4BP3, MCM3, AQP7, ARL5A, HIPK3, ZDHHC18, ANKRD26, CRY2, GRIN2A, RTF2, SLC6A6, HDGFL3, CASR, ANGEL2, FKRP, CHST3, KIAA0040, CDC42,
PRKN, RPL13P5, RGS17, HPSE2, STX12, LCE2B, NUSAP1, LYVE1, TTPA, TLCD3A, ZSCAN18, TDRD3, MBNL1, SLC25A12, UBR7, TRAF3, LY6G6C, CEP112, DDX28, KRT37, STK39, RPS27, SLC13A4, PANK4, ACADS,
ZNF623, CHD2, METTL13, ADAMTS3, GNGT1, UNC45A, TREX1, PIBF1, RAD51, BPHL, ZNF385D, PGRMC1, EPYC, FAM120A, KLHL22, SYNGR1, HIRIP3, BRD7P3, EEF2KMT, ESYT1, AHCYL2, SDHB, CENPT, RPL36A, SETD1B,
DUSP14, SGCB, MCTP2, MAP2K5, COX10, NISCH, SLC11A2, ELP5, DHX58, NFX1, DDX46, LARP4, TSPAN4, AFDN-DT, SMAD4, NAA15, SUMO3, PCBD1, TCERG1, HGD, GOLGA2P5, USP29, DACH1, PLSCR1, RTL10,
DUS2, PPM1A, ASB13, PKMYT1, IFT56, GTF3C3, YME1L1, GINS4, RAD54B, UFC1, OR12D2, TIMP1, LRRC31, GNPDA1, LPCAT3, SAGE1, MIA2, ZNF613, NPAT, CRTAP, ADAM20, MCOLN3, CCDC25, LOC51145, ST8SIA4,
ATG12, LBR, MOB1A, SFXN3, SPP1, TBC1D29P, PFKL, MTERF4, F5, CSK, UPK1B, TADA2A, PAX5, KRT31, TP53I11, B4GALT6, MASP1, ACTR10, NCBP1, SLTM, DUSP3, CDCA3, PHKA1, DEDD, MGST3,
ZSWIM1, ADAM5, ENDOD1, SIRT4, HSDL2, EIF5, MOXD1, SPAG7, PRAMEF11, GLOD4, MYC, MAB21L1, CT62, PLD3, LYPLA1, DEPDC1, CSPP1, ZFP36L1, OR52A1, SECISBP2, TMEM50A, WDCP, SOX2, TAPBP, CISD1,
HADH, OR1A1, LINC01558, MMP26, PRMT2, ZNF197, SMO, PPARG, PHTF2, DDR1-DT, EIF2B3, SOS1, ENAH, DMTF1, COG2, IL1RAPL2, SRSF10, TENM4, ZNF34, PLCH1, KRTAP2-4, TGM2, SLC5A5, KCNC3, MYH3,
GABPB1, OR7E19P, NRF1, STAT3, CLIP4, TINF2, GTF3A, GAB2, BCL7A, TAF12, IAPP, PSMD7, PCNA, GTF3C2, TAS2R7, H2AZ1, TIMM9, TUBGCP4, KIF1C, SLC2A10, MC5R, CLASP2, E2F1, YY2, HCG26,
OXA1L, MUC13, GSN-AS1, SETD4, CNPPD1, SP1, SFRP1, ELOVL2, CNGB3, RUNDC3B, RFX7, UBXN8, DESI1, GLE1, ZNF248, C1orf105, TBXA2R, NUDCD3, TRIM10, IFNA10, ANAPC5, BTNL2, CCDC88C, GDAP1L1, PRKCD,
RPL37A, AZGP1P1, MADCAM1, SCAND2P, TRAF6, SPATS2L, NUP85, ZNF695, ZMYM5, STX17, ARAP2, CENPA, TOP3A, TCP10L3, RAN, LOC389906, ELAC1, HTR5A, FRMD8, LDHB, KDSR, PRIM2, NAA38, IFRD1, ERGIC2
